Organism: Mus musculus (genes given as human orthologs)
Source: Harmonizome dataset RummaGEO Gene Perturbation Signatures
Set type: gene perturbation
Association: gene-gene perturbation associations by differential expression of genes across RNA-seq samples from NCBI GEO
Measurement: gene expression by RNA-seq

Increased expression (21):
PLAC8L1, C11orf58, ADGRG7, TMEM129, TM4SF19, PRLR, CDH5, KCNK15, SOD3, ADSS1, ALS2CL, SPATA32, TTC34, MYO1E, GABBR2, BARHL1, ITGA9, S100G, SPMIP8, SORCS1, SYCE1

Gene set: GSE179880_10_v_5_e2f4_mouse
e2f4 nt mrna strain c57bl/6 / skin fibroblast knockdown control vs e2f4 sh1 mrna strain c57bl/6 / skin fibroblast knockdown shrna (RummaGEO, )
Study: GSE179880
Link: https://rummageo.com/term-search?q=GSE179880
